# Small Molecule-Mediated Astrocyte-To-Neuron Reprogramming GSE122701 1

Organism: Homo sapiens
Source: Enrichr library RNAseq Automatic GEO Signatures Human
Set type: genes differentially expressed between conditions of a GEO RNA-seq study

Up-regulated or higher (250):
ABCA1 ABCA3 ABHD16A ABTB3 AC027612.4 ACER3 ACHE ADCY2 AIF1L APPBP2 ARL15 ARMC5 ARMCX3 ATMIN ATOSA B2M B3GALNT1 B3GALT5 B3GNT5 BBLN BDH1 BLCAP BTRC CACNA1A CADM1
CASK CCDC152 CCDC160 CCDC85C CCDC88C CCND2 CD200 CDC42SE2 CDH11 CHST3 CLSTN2 CNDP2 COL22A1 COL24A1 COLGALT2 CPSF1P1 CRABP1 CRHBP CRMP1 CSRP2 CTD-2514C3.1 CTSS CUEDC1 CXCL14 CYP2U1
CYP51A1 DBN1 DCTN5 DDX43 DIP2B DIRAS2 DNER DPH3 DPYSL4 DTD1 DYNC1I2 DYNLL2 EIF4E3 ELFN1 EPM2AIP1 EPS15L1 ETV5 EXOC1 FAM131B FAM13B FHDC1 FIGN FOXE1 FRG1BP FRMD4A
GAP43 GCNT2 GMFB GPM6A GPR161 GPRASP3 GRB2 GSK3B GUCY1A1 GUCY1B1 GYPC HACD3 HDAC9 HEPH HERC6 HHIPL1 HIGD1A HMGB3 HMGCLL1 HMGCR HMGCS1 HOMER3 HRH2 HSBP1 HSPA12A
IDI1 IFIT5 IGSF1 ILDR2 ITGA6 ITPRIP KATNB1 KCNMA1 KIF1A KLHL7 LAMP3 LAMTOR3 LANCL2 LGI3 LHFPL2 LIPA LRRC4B LSS LYRM2 MACIR MAGED2 MAP10 MAP1A MCTP1 MDGA1
MEX3B MGST3 MID1 MOAP1 MOXD1 MSANTD4 MSX1 MYO5A NAA35 NAP1L2 NAP1L3 NCDN NLGN4X NPL NRCAM NTN1 NTRK3 PBX3 PCDHB11 PCDHB13 PCDHB14 PCDHB15 PCDHB9 PCDHGA1 PCDHGA3
PCDHGA4 PCDHGA6 PCDHGA9 PCDHGB4 PCDHGB5 PCYT2 PDE4DIP PDE6D PGAP4 PHF14 PIK3R3 PNCK PNPLA4 PPM1H PPP2R3B PRR5L PTBP3 QDPR QNG1 RAD51D RASAL2 RASL10B RASSF2 RETSAT RGS16
RIPOR2 RLIM RNF19A RNF220 RNF38 RO60 RPL23AP7 RSPRY1 RYR2 SACS SC5D SCD5 SCG5 SCN5A SCUBE3 SDR42E1 SEMA3A SGTB SHISA4 SHROOM2 SIX1 SKAP2 SLC18A3 SLC27A4 SLC2A8
SLC35E3 SLC35F1 SLC43A2 SLC46A3 SMIM10L1 SNPH SNX10 SORCS3 SPHK2 SPNS2 SPTBN5 SRI SRSF12 STARD3NL STAU2 SUB1 SYCP2 TAF7 TBX15 TCEAL1 TCEAL7 TCTA TET3 TH TMCC3
TMEM158 TMEM51 TMSB4X TP53INP2 TRAF6 TRAFD1 TRAM1L1 TRIM37 TTC19 TTC9 UBIAD1 VAX2 VGF VPS13C VPS41 VSTM4 WASHC2A WNT9A ZFR ZFYVE26 ZNF135 ZNF195 ZNF675 ZNF835 ZNF93

Down-regulated or lower (250):
A4GALT, ACAA2, ACADVL, ACOT11, ACSS3, ACVRL1, ADAM28, ADCYAP1, ADGRG6, ADRA1D, AGR2, ALDH3A1, ALDH3A2, ALPK3, ANGPT2, ANKH, ANKZF1, ANP32B, ANXA8, ANXA8L1, APIP, AQP2, ARNT, ASAP3, ATOH8,
ATP2A3, B3GNT7, B3GNT9, BCORL1, BGN, C1R, C1S, CA9, CALHM2, CARD16, CARNS1, CASP1, CASP4, CCDC61, CCDC74B, CCNA1, CD14, CDH6, CFAP221, CIMAP1B, CMB9-22P13.1, CNKSR3, CNTNAP3, CNTNAP3B, COL10A1,
COL3A1, COL9A3, CP, CRIP1, CRYBG1, CTDSP1, CTSF, DCN, DDO, DENND2D, DHRS9, DIO2, DMRT1, DYNC2H1, E2F8, EGLN3, EHF, EMILIN3, EML2, EML3, EMP2, ENG, ENPP1, ENPP4, EPAS1,
EPHA3, EPYC, ERFE, ESRP2, F5, FAM20A, FER1L4, FGFRL1, FLRT2, FOXA1, FOXF1, FOXO6, FRK, GBP5, GDF15, GJA5, GMPS, GPD2, GPR146, HAS2, HHIPL2, HILPDA, HLX, HOXB9, HP,
HPD, HPS3, HR, HS3ST1, HTR7, ID3, IGFBP7, IL18R1, IL22RA1, IL33R, IL6, IRX5, ITGA11, ITPR3, JAK3, KANK2, KAZALD1, KRT7, LTBR, LXN, LYPD6B, MAN1A1, MAPK13, MBD4, MEIS2,
MGP, MNMIP1, MRAP2, MRGPRF, MROH2A, MXRA5, NCKIPSD, NDRG1, NFE2, NINJ1, NOL3, NPNT, NPR1, NPY2R, NUCB1, NXPH2, PAX8, PCDHB2, PCDHGA10, PCDHGA7, PCDHGB6, PCK2, PCSK1, PFKFB4, PGGHG,
PIDD1, PIEZO2, PIH1D1, PLEKHH3, PLXDC2, PODNL1, POFUT4, POLD1, POM121L9P, POT1, PPARG, PPFIA4, PPM1J, PROKR1, PROS1, PROSER2, PRPH, PTGFR, PTGIS, RAB20, RAB3D, RAB7B, RAPGEFL1, RARRES1, RARRES2,
RASL11A, RCAN2, RCN3, RGS5, RGS9, RIN2, RIN3, RNF212, RP11-65B7.2, RPL7AP28, S1PR5, SAMD11, SAMD9, SBSPON, SCEL, SCN9A, SCNN1A, SCTR, SDHA, SEL1L3, SELENBP1, SELL, SELP, SFRP5, SH3BP1,
SH3TC1, SIM1, SLC25A37, SLC44A1, SLC7A7, SLFN13, SMAD6, SMAD9, SNAI1, SOX17, SPAG4, ST3GAL1, ST6GALNAC2, SUSD2, SVEP1, TAFA3, TBC1D8, TBL1X, TBX18, TBX2, TFAP2C, TM4SF1, TMC6, TMEM205, TMEM37,
TNFAIP8, TNS2, TRIM17, TRIOBP, TRPC5, TSHZ2, TSLP, TSPYL5, TSTD1, TTC6, TTC7A, TWIST1, TYMP, UBA7, UPK3B, USP28, VEGFA, VTN, WFDC2, ZBTB1, ZBTB25, ZCCHC9, ZFPM1, ZNF395, ZNF536

Study: GSE122701
